# Ivabradine (hydrochloride)_SW 1271

Organism: Homo sapiens
Source: Harmonizome dataset Tahoe Therapeutics Tahoe 100M Perturbation Atlas
Set type: drug perturbation
Association: gene-drug perturbation associations by differential expression of gene following drug perturbation
Measurement: gene expression by RNA-seq

Ivabradine (hydrochloride) perturbation in SW 1271 cell line (Tahoe Therapeutics)

Increased expression (100):
- SET (SET nuclear proto-oncogene)
- HSP90AB1 (heat shock protein 90 alpha family class B member 1)
- PABPC1 (poly(A) binding protein cytoplasmic 1)
- ENO1 (enolase 1)
- NUP58 (nucleoporin 58)
- ZNF292 (zinc finger protein 292)
- ASPH (aspartate beta-hydroxylase)
- HSP90AA1 (heat shock protein 90 alpha family class A member 1)
- TOP2A (DNA topoisomerase II alpha)
- ERRFI1 (ERBB receptor feedback inhibitor 1)
- P4HA1 (prolyl 4-hydroxylase subunit alpha 1)
- MSN (moesin)
- ABL1 (ABL proto-oncogene 1, non-receptor tyrosine kinase)
- NAMPT (nicotinamide phosphoribosyltransferase)
- RPS3 (ribosomal protein S3)
- EEF2 (eukaryotic translation elongation factor 2)
- UACA (uveal autoantigen with coiled-coil domains and ankyrin repeats)
- DYNC1H1 (dynein cytoplasmic 1 heavy chain 1)
- UBE2D3 (ubiquitin conjugating enzyme E2 D3)
- NAP1L1 (nucleosome assembly protein 1 like 1)
- PCBP2 (poly(rC) binding protein 2)
- MACF1 (microtubule actin crosslinking factor 1)
- DDX6 (DEAD-box helicase 6)
- HNRNPU (heterogeneous nuclear ribonucleoprotein U)
- MT2A (metallothionein 2A)
- CENPF (centromere protein F)
- RPS12 (ribosomal protein S12)
- SYNCRIP (synaptotagmin binding cytoplasmic RNA interacting protein)
- ECT2 (epithelial cell transforming 2)
- DIAPH3 (diaphanous related formin 3)
- DERA (deoxyribose-phosphate aldolase)
- ANP32B (acidic nuclear phosphoprotein 32 family member B)
- UBR5 (ubiquitin protein ligase E3 component n-recognin 5)
- NPM1 (nucleophosmin 1)
- APP (amyloid beta precursor protein)
- HNRNPH1 (heterogeneous nuclear ribonucleoprotein H1)
- NBEA (neurobeachin)
- POTEF (POTE ankyrin domain family member F)
- ZMYND8 (zinc finger MYND-type containing 8)
- RPL23 (ribosomal protein L23)
- KTN1 (kinectin 1)
- ADAM17 (ADAM metallopeptidase domain 17)
- BIRC2 (baculoviral IAP repeat containing 2)
- ANKRD12 (ankyrin repeat domain 12)
- EIF4A1 (eukaryotic translation initiation factor 4A1)
- ANKRD11 (ankyrin repeat domain 11)
- DPYD (dihydropyrimidine dehydrogenase)
- TTLL10 (tubulin tyrosine ligase like 10)
- GOLGB1 (golgin B1)
- LRRFIP1 (LRR binding FLII interacting protein 1)
- RSRC2 (arginine and serine rich coiled-coil 2)
- TPM4 (tropomyosin 4)
- SYNE2 (spectrin repeat containing nuclear envelope protein 2)
- RNF145 (ring finger protein 145)
- BRD4 (bromodomain containing 4)
- GOLGA2 (golgin A2)
- ATP13A3 (ATPase 13A3)
- CANX (calnexin)
- CDC42BPB (CDC42 binding protein kinase beta)
- GARS1 (glycyl-tRNA synthetase 1)
- SEC23A (SEC23 homolog A, COPII component)
- KMT2C (lysine methyltransferase 2C)
- FXR1 (FMR1 autosomal homolog 1)
- HYOU1 (hypoxia up-regulated 1)
- BTAF1 (B-TFIID TATA-box binding protein associated factor 1)
- TPX2 (TPX2 microtubule nucleation factor)
- PPIG (peptidylprolyl isomerase G)
- PKM (pyruvate kinase M1/2)
- TPR (translocated promoter region, nuclear basket protein)
- WDR43 (WD repeat domain 43)
- TPM3 (tropomyosin 3)
- UBR4 (ubiquitin protein ligase E3 component n-recognin 4)
- LDHA (lactate dehydrogenase A)
- CEP70 (centrosomal protein 70)
- SPTBN1 (spectrin beta, non-erythrocytic 1)
- NAV2 (neuron navigator 2)
- EIF2S2 (eukaryotic translation initiation factor 2 subunit beta)
- BMS1 (BMS1 ribosome biogenesis factor)
- ITGB1 (integrin subunit beta 1)
- PHF20 (PHD finger protein 20)
- SRRM2 (serine/arginine repetitive matrix 2)
- SEPTIN2 (septin 2)
- PPFIA1 (PPFI scaffold protein A1)
- DSCAM (DS cell adhesion molecule)
- GPRC5A (G protein-coupled receptor class C group 5 member A)
- RBM33 (RNA binding motif protein 33)
- NKTR (natural killer cell triggering receptor)
- BZW1 (basic leucine zipper and W2 domains 1)
- RPL4 (ribosomal protein L4)
- ZFR (zinc finger RNA binding protein)
- CKAP5 (cytoskeleton associated protein 5)
- COG5 (component of oligomeric golgi complex 5)
- PTMA (prothymosin alpha)
- PRKRIP1 (PRKR interacting protein 1)
- BDP1 (BDP1 general transcription factor IIIB subunit)
- HACD3 (3-hydroxyacyl-CoA dehydratase 3)
- ANLN (anillin, actin binding protein)
- RERE (arginine-glutamic acid dipeptide repeats)
- YAP1 (Yes1 associated transcriptional regulator)
- PDE4D (phosphodiesterase 4D)

Decreased expression (100):
GAPDH, ZC3HAV1, PHLDB2, INTS6, HMGA2, ZSWIM6, EGR1, SMURF2, CD55, IER3, KCNMA1, NLK, AP2B1, ANKHD1, SLC38A2, SPOCK1, GNAS, SERPINE2, IGF2, SRGAP1, PMEPA1, IGFBP3, PRR16, RIGI, ANXA2,
MTHFD1L, SVIL, SETX, SQSTM1, ABL2, KDM5B, RASAL2, ERBIN, PTPRK, HNRNPC, ATM, HYCC1, TMSB10, TBC1D8, PNRC1, RAI14, SPTAN1, NUFIP2, COL5A1, AEBP2, AKT3, JMJD1C, PRSS23, HSPA5, KANSL1L,
TBCA, BRIP1, ATG7, ROCK2, ZBTB20, JARID2, TMEM263, GNB1, ELOF1, ARHGEF28, RTN3, NABP1, IGF1R, MAP1B, ATP1B3, EFNA5, WARS1, GPC6, PRH1, ITCH, POLR2A, PLCB4, PAFAH1B1, CCND1, ZFHX3,
MYO1E, SMYD3, TMEM123, MAP3K2, FOXO3, HIVEP2, IFRD1, STK4, CDH4, CEMIP2, PTK2, ERO1A, CCNI, PRKCA, TVP23C-CDRT4, SMURF1, TPT1, FARP1, ITPR1, EGFR, STARD13, ITGB4, DLGAP4, BICD1, GOLGA4
